# TAF13

Organism: Homo sapiens
Source: Harmonizome dataset CM4AI KOLF21J CRISPRi Gene Perturbation Atlas
Set type: gene perturbation
Association: gene-gene perturbation associations by differential expression of gene A following perturbation of gene B
Measurement: gene expression by RNA-seq

TAF13 RNA polymerase II, TATA box binding protein (TBP)-associated factor, 18kDa. Initiation of transcription by RNA polymerase II requires the activities of more than 70 polypeptides. The protein that coordinates these activities is transcription factor IID (TFIID), which binds to the core promoter to position the polymerase properly, serves as the scaffold for assembly of the remainder of the transcription complex, and acts as a channel for regulatory signals. TFIID is composed of the TATA-binding protein (TBP) and a group of evolutionarily conserved proteins known as TBP-associated factors or TAFs. TAFs may participate in basal transcription, serve as coactivators, function in promoter recognition or modify general transcription factors (GTFs) to facilitate complex assembly and transcription initiation. This gene encodes a small subunit associated with a subset of TFIID complexes. This subunit interacts with TBP and with two other small subunits of TFIID, TAF10 and TAF11. There is a pseudogene located on chromosome 6. [provided by RefSeq, Jul 2008] (NCBI Entrez Gene Database, 6884)

Increased expression (365):
CCDC13 SNAP23 ZNF536 SAMD15 SUSD2 TMEM86B SYTL3 LRRC38 RASD2 AGBL1 SLC34A2 NEU4 CHI3L2 SCN7A EMX1 OR2B6 LOC124900192 OAZ3 UGT1A8 C8orf48 C1orf162 ARHGAP30 TRIM58 MIA SLC37A2
CRACDL ANK2 LGR6 PRDM1 STRIT1 C16orf54 PNMA8B RBP4 SERTM1 GRXCR2 LAPTM5 NOD2 LVRN OR2AG1 TMEM100 UCP1 KCNU1 PGBDF GAD1 TMEM151A FAM90A26 INHBC INHBA NAPSA SLC6A2
SLC5A8 CDH5 SLC46A2 HEATR9 IL22RA1 OR10A2 PON1 SLC10A5 PAX2 BMP8B CAPS TRPV6 PTGER2 PTGER4 C9orf152 ECEL1 CRYGN WNT8B SPDYE11 PRSS36 KCNE2 MROH6 ADGB TNFAIP3 SLC39A4
GSTT2 CSNK2A3 FETUB TP53TG5 MANSC4 GDNF OPRL1 TMC2 PTGS2 GPR20 PTGS1 HCRTR2 F2 FAM187B LY6S-AS1 TRPC7 DUSP8 DNAAF1 TBC1D3L TMPRSS6 PAPOLB NBPF15 PROC SPATA25 MAGIX
UGT2B4 ITK ABO LEKR1 SLC22A8 MVB12A MGAM VN1R1 PNLIPRP2 RPS21-DT C17orf114 NOTCH2NLB LOC124904542 TMEM225B FNDC11 MPIG6B TAFA3 PTGR3 TBXT GPRASP3 H1-4 IRAG2 SEPTIN14 ARX MCHR2
SYT15 DYNAP THPO ZBTB16 STAR VIT C1orf87 PRB3 PRB2 ACHE CAPN14 RAB44 LIPK DDX43 DNMT3L SCARA5 FOXL1 TPBGL BBS9 CALCA ANXA10 CFAP52 BEST2 SOCS4 C9
FAM186A CREB3L3 PRRT1 KLRF1 ESR1 TLR8 TLR5 IL5 CCDC92 CACNA1S OR2AT4 MEOX1 GPR75 MAEL PRR35 ERMN CHRNA9 SSUH2 MORC1 ITGBL1 LRRC46 GFI1B KLK4 KRTAP5-11 PROK2
APOBEC2 SMIM17 CMTM2 TMIGD3 CTSS BATF2 GPR68 KCNS1 WDR72 KIF4B IL12A INSM1 GDPD4 HTR1B MR1 NOG CXCR6 C2orf66 JSRP1 KAZALD1 CDH10 INHA BCL2L2 HPD SLC47A2
C16orf78 CD53 MRAP BTNL2 DHDDS GTF2A1L LRRK2 SIAH3 SLC13A2 P2RY12 LMOD3 EDN3 DNAH12 RAP1GAP LCNL1 MUCL1 SLC11A1 ART1 NPC1L1 NLRP3 GGN SHISA3 HSD17B2 PF4V1 TGM6
CCDC177 PPY CLEC18B SLC36A2 ACADL GCNT7 GCNT3 CCDC175 SGCZ BTBD18 GOLGA8N GOLGA8K VMO1 CLEC18A CSNK2B TRPM1 FKBP1C MEIS1 MT1M HHIPL2 SERPINB8 FADS6 AOC2 FGF13 OTP
SPATA13 RBBP8NL NUTM2F EPX ITPKA SCN3A OR14A16 DAPL1 OPRD1 LSAMP PAQR3 IDNK TENM4 PSMG4 OXR1 ATP2A1 SULT1C4 FMO5 BIRC6 ANG PRR7 ADM5 OTX1 H1-5 SMPD4
NLGN1 SLIRP NDUFB1 DUSP26 PIF1 VWCE CYB5D1 MOB3B TGFBI TMSB4X PIEZO2 CENPK TSNAXIP1 RGS7 FASTK IGSF3 SEMA3D MKI67 TMEM132B UBE2E2 SRFBP1 PPP2CA BHLHE41 KYAT3 FNIP1
ZKSCAN8 CATSPERE SUPT4H1 VAC14 NEGR1 PDP1 ELOC PROCA1 NDUFB2 FANCA HMCN1 TNIP1 B3GAT1 ANXA3 FSCN1 MPP7 ZNF580 FBXW10 PCDH11X IRF2BPL HDAC6 CRLF1 EEIG2 XRCC3 PVALB
ASTE1 FEZF1 C8orf34 MMP2 TAF7 VPS4A NUDT9 SPINK5 WIPF1 PRMT6 ANP32E PPARD PSTPIP2 C1orf122 THSD4 RORA PCLO NOVA1 MARCKSL1 CDC37L1 EPHB2 RWDD2B PLAUR ADAM15 GNAI3
PPP1R15B MIEF2 BRD7 GLUL CEP57L1 PSMC2 BCCIP PHC1 PTPRF RAB5C TMEM39A CFAP161 PHLDA1 ZCCHC10 NPAS3

Decreased expression (232):
NBPF20, TERF1, RPL13, EEF1A1, CDK3, CRIP2, DORIP1, PTPRO, SLCO1B1, RPL22L1, PDE6B, RPL7, RPL5, RPS29, RPS3, RPSA, TRAF1, CCN2, MYL6, RPL23A, RPL28, CDC42EP5, RPL35, SAXO2, TPM1,
NAP1L1, PRSS53, GNAT2, RPL32, DKK2, ARRDC3, ITGB1BP2, MAGOHB, RPS8, FGF8, MB21D2, RPS3A, ADAT3, TMC3, ZNF792, LINC02762, RPL24, TFF3, APOBEC3G, TPT1, CARS1, DNAAF8, NTMT2, GASK1A, TMEM272,
RPS5, RPL11, RPL10, RPL13A, SPOCD1, SPINK2, SPINK1, RXFP1, IMPDH2, ECSIT, RPS15, C5orf58, SCN4A, TMT1B, RPL12, EEF1D, RAB27B, P2RY11, CD24, PROCR, HSPD1, RPL7A, PCDHGB1, CHURC1, RPL37A,
GPR146, HHLA1, LRRC47, RPS25, FTL, TTC16, LYG2, ALDH5A1, EIF2S3, RPL9, SCG5, PSMD14, SLC15A2, SLC17A5, HDHD5, FBLL1, MAPT, RFESD, SLC4A3, SLC2A8, BCS1L, SMIM7, STC1, PTMA, ERI3,
EFR3A, EIF2S2, RPS24, RPL26, IDO1, CCNI, APOL2, CTDSP2, SLC25A3, RPL21, APOE, RASAL2, GSTP1, SP3, TRMT112, SUMO1, RPL3, RPL27, SLC25A6, ZC2HC1C, EPB41L2, SLC1A5, S100A4, RNF216, GNA11,
RUVBL2, EZH2, FOXB1, SPRY4, TCF7L2, C2, EXOC3L2, HACD3, SEC61G, GFOD2, RPS19, FRS2, RPS10, PPP1R21, MAP4K1, LDHA, PLTP, ZBTB1, S100A11, RPL14, ACOX3, COA7, SIT1, DGKZ, SEPHS1,
PACRG, CA2, COTL1, METTL26, MT1X, KIF5A, ALG9, RPL10A, WDR7, ZNF14, BTF3, VCP, WARS2, GRPEL2, TEC, RPS18, CALM1, RPL36, RPS6, GNPTAB, MORF4L1, STK38L, SNAPC5, MTCH2, RPLP1,
PRSS8, DNTTIP2, PEX5L, MEF2A, PRMT1, STC2, DNAJC10, RTKN, CCDC126, PCLAF, L3MBTL2, DMAC2, YWHAH, CCDC112, ASPNAT, SGTA, RCC1, GLRX, FAM53A, CLMB, RPS16, MRPL1, PLAAT3, EIF4B, PSMF1,
GNPDA1, CDK7, AFP, TXN, GJC3, REXO2, RSRC1, RPS14, COLGALT2, PLXNA4, SPOP, GPC4, TRMT1, NRAS, SLC3A2, EIF1, GARS1, RPL18A, ADAMTS14, IFITM2, BTG1, APELA, ADCY7, OGDH, SCAMP3,
ZNF707, NR3C2, HMGB2, RPL34, DNM2, VIM, KDM6A
